Insulin Protects Intolerance Post-Receptor GSE149662 1
Mus musculus, Enrichr library RNAseq Automatic GEO Signatures Mouse

Study: GSE149662
Set type: genes differentially expressed between conditions of a GEO RNA-seq study

Up-regulated or higher (250):
4930544D05Rik, 6430548M08Rik, 6430571L13Rik, Abcc8, Abi2, AC109138.1, Ache, Actr6, Adgrl1, Adra1a, Afmid, Agpat3, Agt, Ahdc1, Ahnak2, Akap17b, Aldh1a1, Ankrd9, Anxa4, Apobec2, Apol6, Arhgap44, Arhgef10l, Armc5, Atp1a1,
Bcl9l, Ca14, Ca9, Cacna1i, Cacna2d4, Camk2d, Carns1, Cav3, Ccdc134, Cdhr3, Cdipt, Cdkn1a, Cep126, Cgnl1, Cgref1, Chd6, Chd9, Chrna1, Chrne, Chst15, Cimap1d, Cited4, Cnnm4, Col7a1, Cracdl,
Crybg3, Cyb5r2, Cyb5r3, Cyrib, D430041D05Rik, Daam1, Dapk2, Ddah1, Dffa, Dglucy, Diaph1, Dmp1, Dmpk, Dok5, Dpf1, Dpp3, Dtna, Dync1li1, Eef2k, Extl1, F830016B08Rik, Fam110a, Fam78a, Fat3, Fbh1,
Fgf1, Fgfrl1, Fhip1a, Fkbp5, Frrs1, Fry, Fxyd6, Galnt17, Gm13316, Gm43498, Gpc4, Gprc5b, Gramd1b, Grb14, Grk3, Hfe, Hmox2, Homer2, Hs6st2, Ifitm10, Ift122, Ift27, Igdcc4, Igfbp5, Ighg2c,
Inha, Insr, Insyn1, Insyn2b, Irgq, Itgav, Jup, Kcnc1, Kcng4, Kcnj12, Kif5c, Klhl23, Krt222, Lamb2, Larp4b, Lcn2, Ldlr, Ldlrad3, Lmod2, Lrp2bp, Lrrcc1, Lrtm1, Lrtm2, Lurap1, Mamstr,
Map1a, Map2k6, Gck, Masp1, Mdga1, Mfhas1, Micu2, Miga2, Mlph, Mlxip, Mpp3, Mss51, Mt1, Mt2, Mt3, Mybph, Myod1, Myom2, Nacc1, Nacc2, Nav2, Ncam1, Nedd4l, Nhs, Nkain1,
Nkiras1, Nme1, Ntf5, Nxn, Obsl1, Olfml3, Ostn, Otog, Otub2, P2rx5, P2ry2, P2ry6, Pacsin3, Pafah2, Palld, Pgpep1, Piezo1, Pik3c2b, Pik3r1, Pik3r3, Pitpnc1, Pknox2, Plcl1, Plekhh3, Plin2,
Plp2, Pnkd, Pnpla3, Polq, Ppargc1b, Ppp1r3c, Pptc7, Preb, Prkcd, Ptpa, Ptpn11, Rab40b, Rai14, Rbfox2, Riox2, Snurf, Rtn4ip1, Rxrg, Sbk1, Scamp2, Scn1b, Scn3b, Scube2, Sema3b, Serhl,
Serinc2, Serpine1, Sh3glb2, Sh3rf2, Shisal1, Slc16a3, Slc1a1, Slc35a4, Slc44a2, Slc4a7, Smg7, Smtnl1, Snhg11, Snrpd3, Snta1, Spock2, Srek1ip1, Stom, Synpo2l, Tead4, Tecr, Tiam1, Tiam2, Tirap, Tmc7,
Tmem132b, Tmem37, Tmem52, Tmx2, Tnnt2, Togaram2, Tpst2, Trim35, Trim67, Tspan9, Tspo, Ttc9, Ttll1, Ttyh2, Tuba8, Ube2g2, Usp20, Wnt11, Zfp385b, Zfp46, Zfp52, Zfp786, Zfp946, Zmat3, Znrf1

Down-regulated or lower (250):
9330159F19Rik, A930018M24Rik, Abcc4, Adhfe1, Aimp2, Akirin2, Alpk2, Ankrd11, Ankrd33b, Arhgap20, Arnt, Arsk, Asb5, Aspa, Asxl1, Atl2, Atxn1, Avil, Bach2, Bcl2l11, Bex1, Bmp5, Bmpr1b, Bnip3, Btnl7-ps,
C2cd2, Cacna2d1, Casp12, Cbfb, Cbx7, Ccdc162, Ccl21a, Ccng2, Ccrl2, Cdkl1, Cdkn1b, Cecr2, Ces1d, Chac1, Cited2, Clip1, Clk4, Cnppd1, Col4a3, Cp, Cped1, Crebbp, Crebrf, Csnk1e, Ctdsp2,
Ctdsp2-ps, Cyp27a1, Ddit4l, Dkk3, Dmd, Dnase1, Dnm3, Dst, Ece1, Elk4, En2, Eps15, Eya4, Ezh1, Fam13c, Fbxl3, Fbxo32, Fcho2, Fdft1, Ferry3, Fgfr1, Fiz1, Flcn, Foxk1, Foxp2,
Fzd7, Garre1, Gars1, Gatad2b, Gbp4, Gbp5, Gbp7, Gclc, Gclm, Gm13369, Gm15446, Gm28557, GM9747, Gpcpd1, Gsk3b, Habp2, Hapstr1, Hbp1, Hnrnpu, Hs2st1, Htra1, Igf1r, Il6st, Ing5, Inpp4a,
Insig1, Ip6k1, Irs1, Itsn2, Jag1, Jak2, Jmy, Kcnab1, Kctd20, Kdm5b, Kdm6a, Kera, Khnyn, Klhl21, Klhl31, Klhl33, Klhl38, Klhl8, Kmt2a, Lamc3, Lifr, Lmnb1, Lonrf1, Lratd2, Lrrc2,
Map10, Map4k5, Mast4, Mbnl1, Mga, Mier1, Mmp9, Mr1, Mtss2, Mxi1, Myo1e, Naa50, Nadk2, Nnat, Npnt, Nsmce1, Nuak1, Nup153, Nup98, Odc1, Oga, Ogn, Padi2, Pcgf5, Pde7a,
Pdk4, Pds5b, Pdzrn3, Pfkfb3, Pgm2l1, Pgpep1l, Phaf1, Phf3, Phip, Phlpp1, Pik3ip1, Pim1, Pla2g2d, Plaat3, Plcd3, Pnpla7, Pnrc1, Ppp1r15a, Psme4, Ralbp1, Rb1cc1, Rbl2, Rbm33, Rcl1, Rhbdf2,
Rictor, Rassf4, Rorc, Rpf1, Samd10, Samd4, Setd7, Six4, Slc12a2, Slc12a6, Slc35f5, Slc40a1, Slc43a1, Slc7a2, Slc8a1, Slc8a3, Slc9a1, Smad5, Smoc2, Smox, Smpdl3a, Sorbs3, Sort1, Sos2, Sp1,
Spice1, Spns2, Ssh2, Stab2, Stag2, Stat5b, Stimate, Stk11ip, Stk26, Taf5l, Taf8, Tceal8, Tcp11l2, Tenm3, Tfdp2, Tmcc3, Tmem140, Tmtc1, Tnfrsf19, Tnfsf10, Toe1, Tppp, Tpx2, Trim63, Tspan15,
Tspan8, Tubb4b, Txndc16, Txnrd1, Ubc, Ube2g1, Ubqln2, Ugp2, Ulk1, Vamp5, Vmn1r58, Wdr44, Xrcc2, Zbtb10, Zcchc24, Zfp275, Zfp280d, Zfp395, Zfp422, Zfp638, Zfp773, Zfp874a, Zfyve1, Zfyve9, Zranb1
